Organism: Rattus norvegicus
Source: Enrichr library DrugMatrix
Set type: genes differentially expressed in rat or human cells and tissues after a compound
Resource: https://ntp.niehs.nih.gov/drugmatrix/

Up-regulated or higher (287):
Abra, Acat1, Ackr3, Acta2, Adprhl1, Akt2, Alas1, Alpk3, Ankmy2, Anpep, Anxa5, Ap2m1, Apoe, Arfgef1, Arhgap21, As3mt, Atp5mf, Bag3, Bag6, Baz1b, Bola1, Bri3, Bsg, Btg2, Bud31,
Bzw2, C1h19orf81, C1qa, C1qb, C1qc, Capg, Carhsp1, Ccng1, Cd36, Cd63, Cdv3l1, Cebpd, Cep85, Chchd3, Churc1, Ciapin1, Cic, Ckm, Clic5, Clk4, Cops9, Coq10a, Coq7, Cox17, Cox6a2,
Cox7b, Cox8b, Cpeb4, Cr1l, Crem, Cryab, Csrp3, Ctdsp1, Ctsl, Cyp2e1, Cyp3a23-3a1, Cyp4b1, Dcn, Ddc, Ddi2, Decr1, Dennd5a, Depp1, Dlc1, Dsp, Dusp11, Ehbp1, Ehd1, Eif3h, Eif4ebp1,
Eif5b-ps1, Emc3, Enc1, Esam, Etfb, Ezh1, Fabp4, Fam162a, Fcgrt, Fgf9, Fkbp5, Fmc1, Folr1, Fos, Fth1, Furin, Gclm, Gda, Gfpt2, Glul, Gpc1, Gpihbp1, Gpnmb, Gpx3, Grpel1,
Hand1, Hcfc1r1, Herpud1, Hipk2, Hmox1, Hp, Hprt1, Hrc, Hspa8, Hspb7, Id1, Ier2, Ifngr1, Ivd, Ivns1abp, Jade1, Jun, Junb, Kank1, Kcnk3, Kdelr1, Kdelr2, Khdc4, Klc1, Klf15,
Klf4, Klf9, Lamb2, Lamp1, Lamtor1, Lamtor2, Larp4b, Ldhb, Lgals3, LOC120101643, LOC690109, Lrg1, Lrp1, Ltap1, Luc7l2, Lyve1, Maf1, Map1a, Mavs, Med25, Mfn2, Mgp, Mif, Mrpl16, Mxd4,
Myot, Mypn, Ndrg1, Ndufa10l1, Ndufa3, Ndufaf8, Ndufs2, Ndufv2, Nek7, Nfe2l1, Nme2, Nnt, Nol3, Nop53, Nrbp2, Nudt4, Obscn, Optn, Park7, Pbld1, Pde4dip, Penk, Per1, Pfdn2, Phospho1,
Plaat3, Plin3, Plxnb1, Pnpla2, Pnrc1, Ppfibp1, Ppp1ca, Ppp2ca, Prdx2, Prodh1, Psmb3, Psmb7, Psmc2, Psmd12, Psmd2, Ptp4a3, Pxmp2, Rab11a, Rab11fip5, Rbis, Retreg1, Retsat, Rfc1, RGD1561181, RGD1564906,
Rnase4, Rnasek, Rnaset2, Rpl10, Rpl12, Rpl32, Rpl39, Rpl6, Rps10, Rps15, Rps17, Rps19, Rps20, Rps3a, Rps6, Rps8, Rreb1, S100a4, S100a9, Samm50, Scn1b, Scn7a, Sdcbp, Sec31a, Serpina3n,
Serping1, Sesn1, Sgcb, Shank3, Sik1, Slc22a18, Slc25a30, Slc25a33, Slc25a4, Slc3a2, Slc4a1ap, Slc4a3, Slc6a8, Slc7a6, Snx33, Sod1, Son, Sorbs1, Spop, Sptbn1, Srsf5, Stmp1, Sts, Sult1a1, Tarbp2,
Tceal9, Tcp11l2, Tfam, Tgm2, Tgoln2, Timp4, Tln1, Tmed9, Tmem256, Tmem50a, Tmem82, Tnfsf12, Tns1, Tob2, Tpt1, Trim63, Trpm7, Tubb4b, Txnip, Ube2b, Ube2g2, Ubqln4, Ubr4, Ucp2, Uqcrh,
Use1, Usf2, Vegfa, Vegfb, Wbp1l, Wbp2, Wdr45, Ybx1, Ypel3, Zfp36, Zfp36l1, Zfp36l2

Down-regulated or lower (312):
Acadl, Acadm, Acadvl, Acot13, Acsl1, Acta1, Actn2, Actr10, Adora3, Aifm1, Akr1b1, Akt1, Alas2, Ankrd46, Anxa1, Apln, Apoo, Araf, Arf4, Arid2, Arl6ip5, Atf3, Atp1b1, Atp5f1a, Atp5f1c,
Atp5f1d, Atp5mc1, Atp5mc3, Atp5pb, Atp5po, Babam2, Banf1, Bmal1, Bola3, Btbd1, Btf3, C18h18orf32, C1qbp, Cacna2d1, Capn15, Casq2, Cav1, Cavin1, Cavin3, Ccn2, Ccnd2, Cd1d1, Cd48, Cd74, Cdc42,
Cdc50a, Cfap20, Chpt1, Chst10, Ciao2b, Cisd1, Ckap5, Cnn3, Coa5, Col14a1, Col4a5, Col5a1, Col5a3, Col6a1, Col6a3, Cox10, Cox14, Cs, Csde1, Ctbp1, Cul3, Cyb5b, Cycs, Dab2ip, Dhrs11,
Dhrs7c, Diaph1, Dlat, Dnaja2, Dnpep, Doc2g, Dot1l, Dram2, Dstn, Dusp2, Dusp3, Dynlt3, Dyrk2, Echs1, Efr3a, Egln3, Ehd4, Eln, Emc10, Emc2, Emc6, Esd, Faap24, Fech, Fhl1,
Fhl2, Gadd45a, Gask1b, Gbe1, Gdi2, Gfm1, Glod5, Grn, Gspt1, Gstp1, Gypc, Hacd1, Hadh, Hadhb, Hibadh, Hikeshi, Hltf, Hmga2, Hnrnpa1, Hopx, Hrg, Hsbp1, Hspb3, Hspb6, Hspe1,
Htra1, Htra3, Ibsp, Idh3a, Idh3g, Iftap, Igfbp5, Immt, Inhbe, Inpp5a, Isg20l1, Itga7, Kcna2, Kcnt1, Kgd4, Klhl41, Kmt2b, Lage3, Lamb1, Laptm4b, Ldb3, Ldha, Ldhal1, Lhfpl6, Lmcd1,
Loxl1, Ltbp4, Lum, Lyz2, Mag, Marcks, Mdh2, Med1, Mef2a, Mfap5, Micos10, Mims1, Mlip, Mmp15, Mmp2, Mpc1, Mrfap1, Mrpl11, Mrpl17, Mrpl28, Mrpl41, Mrpl45, Mrps12, Mrps16, Mrps23,
Mrps5, Mrps7, Mrps9, Msmo1, Msrb1, Mtch2, Mtx2, Myadm, Myl3, Nap1l4, Napa, Ndufb10, Ndufb11, Ndufb5, Nexn, Nfib, Ngdn, Nid2, Nlgn2, Nptxr, Nrep, Osbpl9, P4hb, Pabir1, Pacc1,
Pacsin2, Pcbp1, Pcolce, Pcsk6, Pcsk7, Pdia3, Pdlim1, Pdss2, Pecr, Perp, Pgap6, Pgk1, Phb2, Pitpnb, Pkig, Pklr, Plekhb2, Plpp3, Plpp7, Pmm2, Pole4, Popdc2, Ppa1, Ppp1r14c, Ppp1r3c,
Ppp2r1b, Prph, Psma1, Psme1, Ptgis, Ptgr2, Pxdn, Qki, Rab28, Raly, Rbbp7, Rbm18, Rbpms2, Rcan2, Rere, Rgs5, Rnpep, Rpl23, Rps6kb1, Rrad, Rrp7a, Rsad2, RT1-Da, Rtl8a, Rwdd4,
S100a16, Scn4a, Sdhb, Sdhd, Selenof, Selenop, Selenow, Sert1, Sf3b2, Sh3bgr, Slc25a3, Slc35f5, Slc38a2, Sln, Smad5, Snapin, Snrnp27, Snw1, Snx3, Sod2, Sparc, Sparcl1, Spink8, Src, Sub1,
Suclg1, Dst, Sypl1, Tacr1, Tceal8, Tcf4, Tfrc, Timm17a, Timm21, Timm23, Timm8a1, Tmcc2, Tmem126a, Tmem147, Tmem14c, Tmem50b, Tmem65, Tmod1, Tnfrsf12a, Tnni3k, Tpm1, Tpm2, Tpm4, Tppp3, Tsc22d4,
Tsen34, Tspan12, Tspan3, Usp28, Vdac2, Vdac3, Vps51, Wdr1, Xirp1, Ybx3, Zeb1, Zfp330

Gene list: Loratadine-2000 mg/kg in Water-Rat-Heart-5d
